# CPC006 HA1E 6H-cyclosporine-10.0

Organism: Homo sapiens
Source: Enrichr library LINCS L1000 Chem Pert
Set type: genes differentially expressed after treatment with a drug or compound
Resource: https://clue.io/

Up-regulated or higher (30):
CDHR1, SNCA, C2CD5, CRTAP, CHST5, MNAT1, CNTN1, CHCHD7, IGHM, UBE2C, NQO2, HSD17B11, MAIP1, DBH, DSG2, CEP76, RBM15B, CCL25, AKT3, FRZB, ADH5, GRID2, TRIM13, PTK2B, GABBR2,
PLSCR2, CBLL1, DNASE2, NAXD, ASRGL1

Down-regulated or lower (4):
AHNAK, CDK10, ECEL1, LOC644450
